# CPC012 A375 6H-BRD-K74761218-10.0

Organism: Homo sapiens
Source: Enrichr library LINCS L1000 Chem Pert
Set type: genes differentially expressed after treatment with a drug or compound
Resource: https://clue.io/

Up-regulated or higher (199):
PRDX6 GRM1 IMP4 CCP110 IL1RN ARHGAP29 ABR FYN NEU2 ATXN10 SDHAF3 COPS8 ACLY STX1A ADCK2 CCNA2 CYP1B1 AKR1C3 KIF18A ARID1A BAP1 DST CRADD MAP3K4 SRCAP
TGOLN2 COPS7B MXI1 HSP90AA1 EPHA3 PYY H2AC11 FBXO42 CRH CMPK1 KANSL1L CA12 CPNE3 KLHL21 POGLUT2 DNAH3 ZNF451 CCNA1 HLA-C PGM1 ARHGAP28 ATXN2L ADGRL4 FGF7 SLC25A14
DUSP22 CD8B CRAT H2AX CHRDL1 ACKR4 APOC1 COL1A1 EZH1 FZD4 LHFPL6 COPZ2 NAXD GNAS APOE DLEC1 AKAP1 CSN3 CHD5 RETREG2 CYP11A1 PPIG DMTN GOLGA1 GNAI3
ZSCAN32 CYP2C18 ART1 PLS1 DHRS12 PXN AOC1 CLCN7 NUP188 ESRRA B9D2 BNIP3 PIN1P1 ARF3 STK10 ERBB3 F7 BIRC2 GBE1 ZNF586 ANGEL2 C10orf95 EDNRA TEDC2 PTPRC
CACNA1D FERMT2 CREG1 DUSP1 CHMP4A AR ACADL DGCR8 LAMA3 BRIP1 ARPC2 AGGF1 ABRAXAS2 LEPR ALDH7A1 DICER1 AGPAT1 GNB1 LILRA6 EMG1 STIMATE ASIP CDKN1C APBA1 MELK
AKR1C2 AQP4 CD36 DR1 GHR CXCL3 PPP2R5D PRKCQ ALAD EIF2D FKBP15 FBXL12 CORO1B FUT1 ITPK1 ITPR2 GADD45A FGF8 HERC6 C6orf62 GULP1 CINP CALCRL CTNNA1 TNS2
OTUB1 POU3F2 DDX42 VWA7 CDO1 KAZN MTERF3 CACNA1F DNMT3L LIMCH1 CREBL2 DDX52 H2AZ2 MCOLN1 C9ORF38 BRD4 GNB5 ANXA7 ACSL1 C1QA MLLT11 C6orf120 CIZ1 DNASE1L3 ALOX15B
XK C1QB COL18A1 GTF2H3 ITSN1 ATP6V1D DNAJB1 GRN CCDC144A ADSL ZNF443 TAF7L AGRN ELK1 ACSBG1 HFE CNNM3 PLXND1 AOC3 FOSL2 FZD9 TRIM2 CORO1A COCH

Down-regulated or lower (133):
- CEP104 (centrosomal protein 104)
- PCLAF (PCNA clamp associated factor)
- GRAMD1B (GRAM domain containing 1B)
- BCL10 (BCL10 immune signaling adaptor)
- FAM149B1 (family with sequence similarity 149 member B1)
- CLIC3 (CLIC family member 3)
- RFX5 (regulatory factor X5)
- NUS1P3 (NUS1 pseudogene 3)
- HFE (homeostatic iron regulator)
- ALX3 (ALX homeobox 3)
- PPIA (peptidylprolyl isomerase A)
- EHD2 (EH domain containing 2)
- SESN1 (sestrin 1)
- ATP6V1D (ATPase H+ transporting V1 subunit D)
- NUSAP1 (nucleolar and spindle associated protein 1)
- CPSF7 (cleavage and polyadenylation specific factor 7)
- TP53BP1 (tumor protein p53 binding protein 1)
- IVD (isovaleryl-CoA dehydrogenase)
- CACNA1C (calcium voltage-gated channel subunit alpha1 C)
- BNIP3L (BCL2 interacting protein 3 like)
- IFNA16 (interferon alpha 16)
- ITFG2 (integrin alpha FG-GAP repeat containing 2)
- ALDH1L1 (aldehyde dehydrogenase 1 family member L1)
- CDK10 (cyclin dependent kinase 10)
- RUVBL1 (RuvB like AAA ATPase 1)
- ECEL1 (endothelin converting enzyme like 1)
- CRB1 (crumbs cell polarity complex component 1)
- HNRNPA3P1 (heterogeneous nuclear ribonucleoprotein A3 pseudogene 1)
- CYP3A4 (cytochrome P450 family 3 subfamily A member 4)
- CALY (calcyon neuron specific vesicular protein)
- ARID5B (AT-rich interaction domain 5B)
- DMAC2L (distal membrane arm assembly component 2 like)
- UBE2L6 (ubiquitin conjugating enzyme E2 L6)
- CASP6 (caspase 6)
- LINC01565 (long independently transcribed non-coding RNA 1565)
- ZC2HC1C (zinc finger C2HC-type containing 1C)
- JMJD6 (jumonji domain containing 6, arginine demethylase and lysine hydroxylase)
- NUP42 (nucleoporin 42)
- TMCO1 (transmembrane and coiled-coil domains 1)
- CISD1 (CDGSH iron sulfur domain 1)
- BABAM2 (BRISC and BRCA1 A complex member 2)
- ERAP1 (endoplasmic reticulum aminopeptidase 1)
- ALX4 (ALX homeobox 4)
- BOP1 (BOP1 ribosomal biogenesis factor)
- H3C8 (H3 clustered histone 8)
- IL1A (interleukin 1 alpha)
- TBC1D9 (TBC1 domain family member 9)
- TBC1D31 (TBC1 domain family member 31)
- ARHGAP25 (Rho GTPase activating protein 25)
- LYRM1 (LYR motif containing 1)
- ARHGAP44 (Rho GTPase activating protein 44)
- EMC7 (ER membrane protein complex subunit 7)
- METRN (meteorin, glial cell differentiation regulator)
- OGT (O-linked N-acetylglucosamine (GlcNAc) transferase)
- CDV3 (CDV3 homolog)
- PRR15L (proline rich 15 like)
- ZSCAN18 (zinc finger and SCAN domain containing 18)
- HNRNPA3 (heterogeneous nuclear ribonucleoprotein A3)
- PCM1 (pericentriolar material 1)
- GABRR2 (gamma-aminobutyric acid type A receptor subunit rho2)
- KNG1 (kininogen 1)
- CBS (cystathionine beta-synthase)
- ADRA2B (adrenoceptor alpha 2B)
- FKBP4 (FKBP prolyl isomerase 4)
- COG2 (component of oligomeric golgi complex 2)
- ABL2 (ABL proto-oncogene 2, non-receptor tyrosine kinase)
- CMAHP (cytidine monophospho-N-acetylneuraminic acid hydroxylase, pseudogene)
- BRD3OS (BRD3 opposite strand)
- UQCRC2 (ubiquinol-cytochrome c reductase core protein 2)
- CRHR2 (corticotropin releasing hormone receptor 2)
- HLA-DMA (major histocompatibility complex, class II, DM alpha)
- IL4R (interleukin 4 receptor)
- RPN1 (ribophorin I)
- AKR1C1 (aldo-keto reductase family 1 member C1)
- JPT2 (Jupiter microtubule associated homolog 2)
- CD207 (CD207 molecule)
- MSH6 (mutS homolog 6)
- ACTR2 (actin related protein 2)
- BPHL (biphenyl hydrolase like)
- FBN1 (fibrillin 1)
- FN1 (fibronectin 1)
- CACNG2 (calcium voltage-gated channel auxiliary subunit gamma 2)
- CLEC7A (C-type lectin domain containing 7A)
- CYP2A7P1 (cytochrome P450 family 2 subfamily A member 7 pseudogene 1)
- ARL1 (ARF like GTPase 1)
- AKAP13 (A-kinase anchoring protein 13)
- ADAM12 (ADAM metallopeptidase domain 12)
- TMEM258 (transmembrane protein 258)
- BTG3 (BTG anti-proliferation factor 3)
- CDHR5 (cadherin related family member 5)
- AGER (advanced glycosylation end-product specific receptor)
- AIMP2 (aminoacyl tRNA synthetase complex interacting multifunctional protein 2)
- MAPKAPK2 (MAPK activated protein kinase 2)
- CMKLR1 (chemerin chemokine-like receptor 1)
- DNAI2 (dynein axonemal intermediate chain 2)
- KDELR2 (KDEL endoplasmic reticulum protein retention receptor 2)
- FPGT (fucose-1-phosphate guanylyltransferase)
- AHR (aryl hydrocarbon receptor)
- SH3BP5 (SH3 domain binding protein 5)
- DDX3X (DEAD-box helicase 3 X-linked)
- BMP4 (bone morphogenetic protein 4)
- FOXI1 (forkhead box I1)
- ATP6V1C1 (ATPase H+ transporting V1 subunit C1)
- ASGR1 (asialoglycoprotein receptor 1)
- BHLHE40 (basic helix-loop-helix family member e40)
- B3GALT1 (beta-1,3-galactosyltransferase 1)
- IFNA14 (interferon alpha 14)
- ZSCAN2 (zinc finger and SCAN domain containing 2)
- CDK5RAP3 (CDK5 regulatory subunit associated protein 3)
- ARL3 (ARF like GTPase 3)
- KCNK15 (potassium two pore domain channel subfamily K member 15)
- GPAA1 (glycosylphosphatidylinositol anchor attachment 1)
- PTPRJ (protein tyrosine phosphatase receptor type J)
- RAB11FIP2 (RAB11 family interacting protein 2)
- PTPN1 (protein tyrosine phosphatase non-receptor type 1)
- EXOSC4 (exosome component 4)
- ALMS1 (ALMS1 centrosome and basal body associated protein)
- EPHA3 (EPH receptor A3)
- FGA (fibrinogen alpha chain)
- FHL2 (four and a half LIM domains 2)
- HRH3 (histamine receptor H3)
- GPR137 (G protein-coupled receptor 137)
- H2AC8 (H2A clustered histone 8)
- TIMP3 (TIMP metallopeptidase inhibitor 3)
- IRF5 (interferon regulatory factor 5)
- APOB (apolipoprotein B)
- CGGBP1 (CGG triplet repeat binding protein 1)
- CCNG1 (cyclin G1)
- ADH1A (alcohol dehydrogenase 1A (class I), alpha polypeptide)
- ADAMTS12 (ADAM metallopeptidase with thrombospondin type 1 motif 12)
- DEFB1 (defensin beta 1)
- RECK (reversion inducing cysteine rich protein with kazal motifs)
- TNPO2 (transportin 2)
